Organism: Homo sapiens
Source: CM4AI KOLF21J CRISPRi Gene Perturbation Atlas, Harmonizome

Up-regulated genes (290):
HMX3, CPA4, SPHKAP, IFI6, STRC, STK38L, SERPINB3, TMEM86B, POTEJ, SPATA2, TAS2R42, PTGFR, THAP12, GJB1, CDH10, MAP7D2, TOX3, PGAP6, TET2, SDSL, TAF9B, RNF183, PITX3, RNASE1, SACK1E,
FGF10, PPP6C, ELOVL3, HEY1, RAB2A, BARX2, PLA2G2A, PIP, ARMCX5-GPRASP2, SPDYE2B, CSDC2, NUP214, CLCNKA, SPICE1, TTC22, CCDC93, MYCT1, FRG2C, MYL5, RAB6A, SMIM22, SMNDC1, IFT54, SPMAP2L, GABRR1,
RFX8, CNTNAP4, LRCH2, AVP, TMEM237, AMER3, CALCB, TLCD2, SNRPA1, ITGA8, TRPV5, TEX19, ZNF44, CHRM4, HIRIP3, NEURL2, TEX38, PRMT2, BTC, OPRL1, RNF225, OXGR1, FGD2, FSHR, ADGRV1,
C1QTNF3, R3HDML, SERPINE3, PRICKLE4, CRYGN, CUL5, WFDC8, SLC52A1, TMEM40, SHOX2, OMA1, TSPAN16, PRR29, SLC16A8, OR52E5, DEFB108B, TSHZ1, HACE1, C11orf42, TMIE, MPLKIP, THOC2, OR4D9, TMEM101, ISLR2,
CNTFR, ATP2B3, FHIP2B, CCDC69, SPDYE16, TEKT5, SEMA7A, METTL21C, GDF7, CD59, UBE2F, WDR87, DYDC1, CATSPERH, RD3, ZNF415, KRTAP13-4, ODF2, TPTE, CNGB1, CATSPERT, SLC6A13, TBC1D26, CDC42BPA, SPDEF,
DCAF12L2, HIPK3, IMP3, PLGLB2, BAAT, COL19A1, SPAG6, FOXD1, FSTL3, DDI2, CACTIN, STAP1, LTC4S, DBH, ESM1, AGAP1, C1orf141, UCP1, MFSD1, DDX43, RASA4, MYO18B, MCHR1, GOLGA8H, RESF1,
SMIM43, TMEM121, NFYC, MYOF, KCNJ8, CPO, SDHAF4, OXT, CYB5R1, AGXT2, TUBB1, TSSK3, ALDH18A1, SPRR2E, GSN, FOXA2, PRND, ZAR1, TG, TRPV6, FGFR3, OR2A1, TRIP11, KIRREL3, LYZ,
EIF2S3B, TRIM73, SUN3, TAS2R41, GJB6, EPHB3, ATP13A5, TMPRSS6, SIL1, MYBPC2, TTLL2, CYP21A2, H4C15, TBXT, STAB1, MB, EIF4E3, UBR4, CSAG3, CCDC32, DCT, PDZRN4, MAP1LC3B2, MAP3K6, GJD2,
SLITRK3, TRIM5, BCO1, CEACAM20, KBTBD2, CFAP184, CA1, ZNF492, ERICH6, KCNJ15, FRK, MYH10, MYBL1, IGFL2, FAM177B, ACSL6, H3C3, GBX2, ALPG, RSPO3, CXCR2, KLHL35, MSC, OR11H4, ENDOU,
METTL24, MYT1L, WDR64, ITGA10, CYS1, BFSP2, PROKR1, NHLRC1, ANKRD44, HCRT, RERGL, USP34, CST4, WBP2NL, PHAF1, MAP3K8, SLC31A2, SV2C, IL1R2, RIIAD1, RANBP3L, NEURL4, CA5A, ICAM2, DLX4,
LAMP3, BCAS2, MINDY3, GFI1, PMP2, OVGP1, KCNA7, MYO3B, LBX2, POTEI, LGALS9, RSPH4A, GSG1, ACOT12, GULP1, NAT2, CLCN3, RTL8A, CCDC17, BCL2L1, DLL4, CDC14A, BDKRB1, CNR1, C1QTNF9B,
ELANE, FAM135B, GUCY1A1, GALR3, TNFSF18, ROBO1, ZNF365, MMP12, ANXA13, SCGN, SBF2, SEZ6L, TKTL1, FAM153A, RHOXF2

Silenced gene: ZNF443
